Organism: Mus musculus
Source: Enrichr library RNAseq Automatic GEO Signatures Mouse
Set type: genes differentially expressed between conditions of a GEO RNA-seq study

Up-regulated or higher (249):
2610005L07Rik, 6820431F20Rik, 9430038I01Rik, Acyp2, Adgrg5, Adgrl3, AI429214, Aipl1, Alad, Aldh18a1, Amdhd1, Apol10a, Apol11b, Arl4a, Arln, Arrdc1, Arrdc2, Dok1, Asb1, Atp10d, AU041133, BC100530, Bcl2l1, Borcs8, Btg3,
C3, Ca9, Cacna1f, Capn11, Cav1, Ccl3, Cdk5rap1, Cdkl2, Cep164, Cep290, Cfap54, Chac2, Chi3l1, Chit1, Ciapin1, Clec4b2, Clstn3, Creb3l3, Cstdc4, Ctse, Cxcl11, Cxcl2, Cyb5r1, Cyp2b10, Ddx59,
Dnajc6, Dusp1, Dusp2, Dynlt1-ps1, Eef1e1, Efcab7, Efcab9, Egr1, Elane, Elf4, Eln, Erdr1x, Erfe, Erich1, Esrrg, F930017D23Rik, Fads6, Fam178b, Far2, Fbxw10, Fcer2a, Fcnb, Fos, Fosb, FUT10,
Gadd45g, Gbe1, Git1, Glb1l, Gm10177, Gm10330, Gm10382, Gm10642, Gm12663, Gm14681, Gm19187, Gm21092, Gm2541, Gm28438, Gm5611, Gm5884, Gm6483, Gm7331, Gm8797, Grap, Grm8, H1f1, H1f2, H1f3, H1f4,
H1f5, H2-Ob, H2ac12, H2ac13, H2ac15, H2ac20, H2bc13, H2bc18, H2bc22, H2bc3, H2bc8, H3c11, H3c13, H3c14, H3c2, H3c6, H4c18, Hba-a1, Hdac1-ps, Hmgcs2, Hsd3b7, Hspa12a, Htatip2, Hunk, Hyi,
Ier2, Igfn1, Ighv1-12, Igkv4-80, Igkv7-33, Il1rl2, Jun, Junb, Elk3, Klf2, Krtcap3, Lrtm2, Magi1, Man2b2, Mapk7, Marveld2, Mcph1, Mef2b, Mgl2, Mlh1, Mllt3, Mogat2, Mpo, Mst1, Mt1,
Mt2, Mybph, Myo18b, Myo7a, Nadsyn1, Ndufa12-ps, Nefh, Nhlrc4, Nnt, Noct, Nr4a1, Nxpe1-ps, Nxpe4, Obscn, Osbpl7, Osm, Pacsin1, Pde4c, Pdlim4, Pf4, Pld1, Plk3, Plpp6, Pnp2, Podxl,
Polr3g, Pon3, Ppp1r15a, Ppp2r5b, Prmt2ip, Prr13, Prss57, Ptger3, Ptgs2, Pttg1, Rabepk, Radx, Rasd1, Ren1, Rhob, Rnaset2a, Zfp36, RP24-160I20.1, Rpl15-ps2, Rpl15-ps6, Rps24-ps3, Rps6kl1, Rsph3a, Ryk, Sc5d,
Sec61g, Serpinb1a, Sft2d1rt, Sgip1, Shank1, Sirpb1c, Slc22a13b, Slc25a39, Slc38a6, Slc39a11, Slc7a5, Slco1a6, Sox13, Spata31e2, Specc1, Srxn1, Stfa1, Sycp1, Tbc1d30, Tcstv6b, Tdg-ps, Tdg-ps2, Tex15, Tjp3, Tlcd2,
Tmc7, Tmem181c-ps, Tmem45a2, Tuft1, Tusc1, Tusc3, Ubb-ps, Ugt8a, Unc13a, Uri1, Vrk2, Wnk3, Xrcc5, Ypel4, Zfp125, Zfp472, Zfp708, Zfp820, Zfp868, Zfp960, Zfp968-ps, Zfp992, Zhx2, Zkscan6

Down-regulated or lower (250):
Acaa1a, Ldlr, Adgra2, Gramd2a, Ppfia4, Bdh2, Sirpb1a, Gramd2b, Amy2a4, Or2v1, Derl3, Asprv1, Il20rb, Ighv11-2, Ptgir, Eml6, Chst1, Chd9, Gm12136, Igkv5-48, Cd6, Sp6, Gpr141, mt-Nd3, Pvalb,
Tiam2, Myh2, Cdc42bpb, Igkv5-43, Ticam2, Igkv4-91, Dnmt3l, Cd8a, Igkc, Cd3d, Fgfr2, Cd3g, 1700025G04Rik, Pros1, Ighv1-69, Hbq1a, 2610008E11Rik, Plac9, Atg4c, Gm7334, Nectin1, Zfp971, Rsph3b, Gm28036, D130043K22Rik,
Scn2b, Rab11fip4, Tbc1d9, Bcl11b, Castor2, Zfp1009, Tnnc2, Cyp11a1, Bbs2, Ppef2, Tnfsf12, H4c17, Art2b, Icos, Smpd5, Tmem17, Gimap3, Clec9a, Igkv3-4, Igkv10-96, Gm28437, Cfap53, Ccdc88a, Dynlt1a, Trbv16,
Cep85, Idi1-ps1, Slc27a3, Rarg, Izumo1r, Igkv12-41, Pde4dip, Ighv1-9, Ahnak, Jhy, Kbtbd11, Il6ra, Camk2b, Ccdc92b, Mterf2, Pla2g3, Ces1d, Ctla4, Me3, Tmem38a, Myh1, Igkv9-120, Cd5, Tmem221, Itgb3bp,
Igkv14-100, Tirap, Ighv1-82, Gm2427, Amy2a2, Ighv3-6, Nlrp1c-ps, Gm15459, Klra17, Klhdc4, Esm1, Lpar2, Igkv6-14, Izumo4, Naaa, Gzmk, Hgsnat, Zscan18, Cryba4, Rpl15, Cry1, Mcpt8, Themis, Plpp7, Cd109,
Orm1, Scrg1, Vamp2, Igkv14-126, Mrc1, Pbld2, Il6st, Ism1, Ighv8-8, Gm12551, Rpl15-ps3, Acta1, Chrdl1, Tlr11, Aplp1, Rcn3, Jph3, Plekhh3, Igkv15-103, Fgd6, Myadm, S100a6, Rgs3, Rspo1, Ttc12,
Adgb, Cryab, Ift46, Sdc4, Miga1, Gm11346, Arl10, Palm, Samhd1, Cd3e, Pgap1, Zfp966, Cyp4f18, Itk, Gm8355, Tnnt3, Gpr35, Trbc2, Thbd, Apbb1, Tmem71, P2ry12, Igkv1-110, Chst2, Skap1,
Gm4956, Dip2a, Etnk2, Camkk2, Trac, Hmgb1-ps8, A730061H03Rik, Il18r1, Xlr3b, Slfn5, Fsd1l, A530064D06RIK, Myl1, Hjurp, Gm16867, Tnfaip8l2, Cnbd2, Cd8b1, Crtam, Cpne7, Zfp105, Duxbl1, Myo9a, Cadm1, Ifi27l2a,
Hacd4, Slco5a1, Padi2, Ednra, Prr15l, Mb, Lrrc27, Samd3, Mr1, Zfp433, Tdg, Pabpc1l, Dynlt5, Fcer1a, Clec1a, Tlr8, Gm20612, Ighv1-81, Asah1, Cd200r3, 5031439G07Rik, Ms4a2, Nt5dc3, Bmpr2, Slc25a35,
Dbi, Wdr95, Nrg4, Nectin4, Amy2a3, Evi2, Maged1, Rnaset2b, Arl4c, Camk4, Mybpc1, Tcf7, Vamp1, Acot11, Igkv5-39, Axl, Hba-a2, Adgrg6, Igha, Sirpb1b, Itgb2l, Stard9, Gsr, Angptl2, Clec2g

Set: Elf4 Plasmodium Yoelii 17Xnl GSE121035 1
Study: GSE121035
